Organism: Homo sapiens
Source: Enrichr library LINCS L1000 Chem Pert
Set type: genes differentially expressed after treatment with a drug or compound
Resource: https://clue.io/

Up-regulated or higher (23):
XIST, AP2S1, PCLAF, FGA, MOG, INF2, CD40, NPAS2, TAF6, ACKR4, ATOSB, NEU2, CRB1, TM4SF1, APOA1, INO80B, DYNC1LI2, MAPRE3, MAPKBP1, SHTN1, P2RY13, NPR2, IL17RC

Down-regulated or lower (9):
- BMP2K (BMP2 inducible kinase)
- BZW1 (basic leucine zipper and W2 domains 1)
- CD86 (CD86 molecule)
- CHIC2 (cysteine rich hydrophobic domain 2)
- CNOT4 (CCR4-NOT transcription complex subunit 4)
- CNTNAP1 (contactin associated protein 1)
- JADE2 (jade family PHD finger 2)
- LDAH (lipid droplet associated hydrolase)
- RFC2 (replication factor C subunit 2)

Gene list: CPC009 PC3 24H-BRD-K17023947-10.0
